Gene list: LJP007 HT29 24H-everolimus-3.33
Species: Homo sapiens
Database: Enrichr library LINCS L1000 Chem Pert
Set type: genes differentially expressed after treatment with a drug or compound
Resource: https://clue.io/

Up-regulated or higher (46):
- NPTX2 (neuronal pentraxin 2)
- FCGBP (Fc gamma binding protein)
- TAX1BP3 (Tax1 binding protein 3)
- SRPX (sushi repeat containing protein X-linked)
- CXCL12 (C-X-C motif chemokine ligand 12)
- CLEC11A (C-type lectin domain containing 11A)
- XK (X-linked Kx blood group antigen, Kell and VPS13A binding protein)
- ADGRG2 (adhesion G protein-coupled receptor G2)
- C14orf132 (chromosome 14 open reading frame 132)
- SCGB2A1 (secretoglobin family 2A member 1)
- MET (MET proto-oncogene, receptor tyrosine kinase)
- SLC39A8 (solute carrier family 39 member 8)
- TCL1A (TCL1 family AKT coactivator A)
- RABGAP1L (RAB GTPase activating protein 1 like)
- GPM6B (glycoprotein M6B)
- TOX (thymocyte selection associated high mobility group box)
- CYP4B1 (cytochrome P450 family 4 subfamily B member 1)
- ARHGEF6 (Rac/Cdc42 guanine nucleotide exchange factor 6)
- KRT14 (keratin 14)
- CHI3L1 (chitinase 3 like 1)
- SERPINA1 (serpin family A member 1)
- ETNK1 (ethanolamine kinase 1)
- C1orf54 (chromosome 1 open reading frame 54)
- HP (haptoglobin)
- CAMK2N1 (calcium/calmodulin dependent protein kinase II inhibitor 1)
- VPREB1 (V-set pre-B cell surrogate light chain 1)
- PXDN (peroxidasin)
- MFAP5 (microfibril associated protein 5)
- MDK (midkine)
- MME (membrane metalloendopeptidase)
- C3 (complement C3)
- TUBB (tubulin beta class I)
- CLDN10 (claudin 10)
- PEG3 (paternally expressed 3)
- SELENOP (selenoprotein P)
- GPR137B (G protein-coupled receptor 137B)
- BEX1 (brain expressed X-linked 1)
- DLK1 (delta like non-canonical Notch ligand 1)
- DAXX (death domain associated protein)
- WFDC2 (WAP four-disulfide core domain 2)
- CEP68 (centrosomal protein 68)
- GSN (gelsolin)
- IRS2 (insulin receptor substrate 2)
- TCN1 (transcobalamin 1)
- C2CD5 (C2 calcium dependent domain containing 5)
- RNASE1 (ribonuclease A family member 1, pancreatic)

Down-regulated or lower (28):
FADS2, PEG10, COL4A5, MYBPC1, TGFB1, DDX39A, POSTN, WARS1, HOPX, WAC, EIF5A, GJA1, BMI1, EMP3, KRT7, ABCF3, CYP51A1, IGFBP5, PDIA3, MICAL2, HSP90B1, SRP72, TMED10, SULF1, RAD23B,
PLOD2, RGS2, SLC5A6
